# TCTN2

Organism: Homo sapiens
Source: Harmonizome dataset CM4AI KOLF21J CRISPRi Gene Perturbation Atlas
Set type: gene perturbation
Association: gene-gene perturbation associations by differential expression of gene A following perturbation of gene B
Measurement: gene expression by RNA-seq

tectonic family member 2. This gene encodes a type I membrane protein that belongs to the tectonic family. Studies in mice suggest that this protein may be involved in hedgehog signaling, and essential for ciliogenesis. Mutations in this gene are associated with Meckel syndrome type 8. Alternatively spliced transcript variants encoding different isoforms have been found for this gene. [provided by RefSeq, Oct 2011] (NCBI Entrez Gene Database, 79867)

Increased expression (275):
C2CD2L, RTBDN, FOSL2, PLCD4, SCN10A, SAMD15, GET4, NTRK1, FETUB, UTS2B, PDE1B, MLN, POU2F3, WDR93, CSDC2, DDX43, ATP5MGL, SERPINB8, SLCO1B1, JAML, PNMA8B, TDRD1, CERS3, DEPP1, DUXB,
ACTG2, OR2A1, ENPP6, CELF6, LIPJ, TRIM15, FABP9, AKR7L, CYP26C1, KLHL35, SLC5A2, SLC5A9, CARD18, GOT1L1, PLEKHG7, SLC22A16, CD19, MUC6, TRIM77, PTGFR, CXCL2, ATP1A4, TRPV6, OXTR, YY2,
S100A2, B3GNT3, BHMT2, PRDM12, PCDHB7, MYOM2, HGF, RRAD, DRICH1, ZBTB42, OR10A2, PAX3, NFAM1, OLFM4, FAM86B2, TNFSF10, TAL1, RASSF4, TMEM229A, LRRC8C-DT, ROPN1B, FKBP3, HBG2, PNLIPRP1, TRPC7,
STMN4, OR2T8, ASB11, FMOD, PNMA6F, MCHR2, IRAG2, STING1, CPNE8-AS1, TMEM238L, SMIM31, GSG1L2, SEPTIN12, GSTT4, AJM1, MATCAP2, G6PC1, GPAT3, ADRB3, RAB36, DNASE2B, ULBP3, LIX1, VIT, CCDC17,
MAP1LC3C, PCDHA3, ACTL10, OR4N2, ZNF436, GGACT, PRKCG, NHLRC4, FAM107A, COASY, LRRC71, SAMD11, OPN5, PTH, RGS22, NR0B1, CCR3, RASAL3, COX7A1, RNF222, C9orf50, CRYBA1, RORC, PLA2G4D, TBPL2,
GBA3, IL9R, A3GALT2, ABCB1, DNAJB13, C5AR2, ANKRD55, ANXA8L1, UBXN10, NPAS4, ADGRD1, GH2, ARMCX6, MAGED4B, DDX4, HMGCS2, PSORS1C1, CYP8B1, LRRC19, SLC6A17, TRADD, TEX19, HTR1E, PLEKHN1, RASGRP3,
CBX7, CCDC27, FAM209B, ENTPD2, PCDHGA2, F11, ERICH6, KDM7A, EFCAB5, CER1, DHH, CPSF4L, ANKRD61, CYSLTR1, NANOGNB, DGCR6, DRD3, RNF114, FOXG1, GBX1, LAMB4, TAS2R46, GREM1, SDSL, LHB,
BTG4, OR14A2, ANKRD30B, PSD4, GAGE10, LVRN, RNASE6, PHOX2A, PCDHGA12, STAP1, RAD9B, GOLGA8H, KLHDC1, HLA-G, SEL1L2, LMAN1L, TMEM45B, ALDH3A1, CD27, CD8A, BIN2, SYTL4, TBC1D10A, KCNQ2, SYT15B,
LRRC8E, AKAP6, CORT, IKBKE, DPYSL3, ZHX2, TPST2, CCT2, F7, DDX10, FARP1, HRC, IGSF22, SLC14A2, APOA1, KCNJ6, ZNF75A, EFNB1, CYP2E1, GLB1L3, PBX3, LRATD2, FNDC3A, CDK8, DNAH17,
CD82, FBXO43, ADCY9, SGF29, RBMXL1, CA12, PALB2, PPL, TRAP1, ABCC4, KCNJ4, SOBP, TMEM215, BOD1L1, DPH7, HTT, KCNK12, RIPK1, NIPSNAP1, RNF34, TRAF5, PPM1F, TAF11, BRMS1, CPNE8,
GTF2H3, ZNF816, EXT2, PAWR, NDFIP1, NUDT13, SENP6, CADPS2, TMTC1, MAPRE2, ACBD3, DDX46, TANGO6, ARID4B, PIGBOS1, ST7L, CERS5, RBAK, USP42, RHOBTB1, PHF21B, C5orf15, METTL6, USP45, PPM1A

Decreased expression (115):
FOXP2, FKBPL, RGN, GLIPR1, PON3, INHBA, SLC25A1, C2orf78, SLC22A6, ANXA9, KCNE5, SLC34A2, CBFA2T3, IPO4, ABCG5, TRPV3, BRINP3, GPR34, IRF8, LTBP2, PCDHA5, ZNF583, AJUBA, SACK1A, SYCP3,
SFXN3, MYORG, CNGB3, ANKFN1, RNF123, IGF1, ARG1, DHRS12, CD52, ZNF624, UFSP1, RHBDL1, GPX3, NEK5, ZNG1F, ENPP5, ANG, KCNB1, AHNAK2, LDLRAP1, EGLN1, KMT2D, FNDC4, CDK2AP2, WDR83,
TCEAL1, EXOC3L2, HAP1, DENND2A, TARS1, POLH, NCR1, TRAM2, LRFN3, MYO3B, ADRA1A, BRME1, INSYN2B, PHB1, GHRHR, BOC, CACNG7, TRIM32, TOMM34, BANF1, UBE2J2, CYB561A3, ARFGAP1, PLGRKT, FAM204A,
MMGT1, SLC22A2, C5AR1, MAP1A, VGF, SLC3A2, ILKAP, PPP1CB, HSPA8, ABCC10, SMAD5, SOCS3, MAPK8IP1, GUSB, EMP3, GPSM1, CRTC1, ADAMTS3, TMEM154, PIAS3, ZBED3, TMPRSS9, FANK1, MTX1, CDNF,
HINT3, EIF3I, PTPRN, ZFYVE19, CSF1, TCL1B, BEND6, LEPROT, HNRNPH2, EMP2, KHDRBS3, NTAN1, NBPF11, NLGN4X, SPTBN2
